# CPC012 VCAP 24H-BRD-K71935468-10.0

Organism: Homo sapiens
Source: Enrichr library LINCS L1000 Chem Pert
Set type: genes differentially expressed after treatment with a drug or compound
Resource: https://clue.io/

Up-regulated or higher (100):
- AASS (aminoadipate-semialdehyde synthase)
- ABAT (4-aminobutyrate aminotransferase)
- ABCA1 (ATP binding cassette subfamily A member 1)
- ABCC6 (ATP binding cassette subfamily C member 6)
- ADH5 (alcohol dehydrogenase 5 (class III), chi polypeptide)
- AKAP8L (A-kinase anchoring protein 8 like)
- AMZ2 (archaelysin family metallopeptidase 2)
- ANK1 (ankyrin 1)
- ANKRD12 (ankyrin repeat domain 12)
- APEH (acylaminoacyl-peptide hydrolase)
- AQP1 (aquaporin 1 (Colton blood group))
- ASB4 (ankyrin repeat and SOCS box containing 4)
- ASIC2 (acid sensing ion channel subunit 2)
- ATRAID (all-trans retinoic acid induced differentiation factor)
- ATXN2L (ataxin 2 like)
- AURKA (aurora kinase A)
- BAG4 (BAG cochaperone 4)
- BSPRY (B-box and SPRY domain containing)
- C11orf71 (chromosome 11 open reading frame 71)
- CACNB2 (calcium voltage-gated channel auxiliary subunit beta 2)
- CAPRIN1 (cell cycle associated protein 1)
- CCL25 (C-C motif chemokine ligand 25)
- CD40 (CD40 molecule)
- CD81 (CD81 molecule)
- CDC42EP4 (CDC42 effector protein 4)
- CDHR1 (cadherin related family member 1)
- CDKN2D (cyclin dependent kinase inhibitor 2D)
- CEP170 (centrosomal protein 170)
- CEP72 (centrosomal protein 72)
- CHRD (chordin)
- CLN3 (CLN3 lysosomal/endosomal transmembrane protein, battenin)
- CNMD (chondromodulin)
- COL11A2 (collagen type XI alpha 2 chain)
- CTRB2 (chymotrypsinogen B2)
- DDX18 (DEAD-box helicase 18)
- DDX19A (DEAD-box helicase 19A)
- DDX31 (DEAD-box helicase 31)
- DICER1 (dicer 1, ribonuclease III)
- DPF2 (double PHD fingers 2)
- DTL (denticleless E3 ubiquitin protein ligase adapter)
- EDA2R (ectodysplasin A2 receptor)
- EDEM3 (ER degradation enhancing alpha-mannosidase like protein 3)
- EN2 (engrailed homeobox 2)
- EP300 (EP300 lysine acetyltransferase)
- ERGIC3 (ERGIC and golgi 3)
- ERLIN1 (ER lipid raft associated 1)
- FDFT1 (farnesyl-diphosphate farnesyltransferase 1)
- FOXC2 (forkhead box C2)
- FOXF1 (forkhead box F1)
- GOLGB1 (golgin B1)
- GUF1 (GTP binding elongation factor GUF1)
- HNRNPA3 (heterogeneous nuclear ribonucleoprotein A3)
- HOMER2 (homer scaffold protein 2)
- HSP90B1 (heat shock protein 90 beta family member 1)
- HSPH1 (heat shock protein family H (Hsp110) member 1)
- HTR5A (5-hydroxytryptamine receptor 5A)
- IGFBP1 (insulin like growth factor binding protein 1)
- IL16 (interleukin 16)
- ITGB3 (integrin subunit beta 3)
- JUN (Jun proto-oncogene, AP-1 transcription factor subunit)
- KIF18B (kinesin family member 18B)
- MELK (maternal embryonic leucine zipper kinase)
- MPP3 (MAGUK p55 scaffold protein 3)
- NPBWR2 (neuropeptides B and W receptor 2)
- NPEPL1 (aminopeptidase like 1)
- NR2F6 (nuclear receptor subfamily 2 group F member 6)
- NREP (neuronal regeneration related protein)
- OGFRL1 (opioid growth factor receptor like 1)
- OR10J1 (olfactory receptor family 10 subfamily J member 1)
- PHGDH (phosphoglycerate dehydrogenase)
- PKLR (pyruvate kinase L/R)
- POLG2 (DNA polymerase gamma 2, accessory subunit)
- PPP1R14B (protein phosphatase 1 regulatory inhibitor subunit 14B)
- PPP2R5D (protein phosphatase 2 regulatory subunit B'delta)
- PRCP (prolylcarboxypeptidase)
- PRKCI (protein kinase C iota)
- PTK2B (protein tyrosine kinase 2 beta)
- REEP4 (receptor accessory protein 4)
- RGS5 (regulator of G protein signaling 5)
- RPA1 (replication protein A1)
- RREB1 (ras responsive element binding protein 1)
- SH3BP5 (SH3 domain binding protein 5)
- SKIC2 (SKI2 subunit of superkiller complex)
- SMC1A (structural maintenance of chromosomes 1A)
- SOX11 (SRY-box transcription factor 11)
- ST3GAL6 (ST3 beta-galactoside alpha-2,3-sialyltransferase 6)
- SYNGR3 (synaptogyrin 3)
- TCF12 (transcription factor 12)
- TCP11L1 (t-complex 11 like 1)
- TEX41 (testis expressed 41)
- TMEM258 (transmembrane protein 258)
- TMEM97 (transmembrane protein 97)
- UBE3B (ubiquitin protein ligase E3B)
- WDR7 (WD repeat domain 7)
- WNT7A (Wnt family member 7A)
- WSB2 (WD repeat and SOCS box containing 2)
- ZNF586 (zinc finger protein 586)
- ZWINT (ZW10 interacting kinetochore protein)
- ZXDB (zinc finger X-linked duplicated B)
- ZXDC (ZXD family zinc finger C)

Down-regulated or lower (59):
GNG5, CYB5R4, PIK3C2B, ACTL8, GUK1, MMP1, BAD, DSP, DICER1, CPA2, TIMM17B, DENR, APC2, SATB1, NUP93, ZNF862, EFCAB14, ABCD1, BCAT1, ELAVL1, ADAMTS6, CPSF7, RECK, CNOT4, FLOT1,
CSGALNACT2, GPR161, HNRNPL, ALDOB, SNTB2, BCKDHB, ID2, CDC25A, ELK1, CETN3, DLK2, OXCT1, CHIC2, OGT, GRAMD1C, AFF1, MYL9, EMX1, CBLB, ASCL1, DOT1L, COPB2, FN3K, ELK4, B3GNT3,
CASP2, DRG1, LINC00574, ANXA11, SPTAN1, DNAH3, BID, PSME1, NUS1P3
